Organism: Homo sapiens
Source: Harmonizome dataset CMAP Signatures of Differentially Expressed Genes for Small Molecules
Set type: small molecule perturbation
Association: gene-small molecule associations by differential expression of gene following small molecule perturbation
Measurement: gene expression by microarray

Increased expression (100):
- AAGAB (alpha and gamma adaptin binding protein)
- AAMDC (adipogenesis associated Mth938 domain containing)
- AFF3 (ALF transcription elongation factor 3)
- AGTPBP1 (ATP/GTP binding carboxypeptidase 1)
- ARR3 (arrestin 3)
- ASMT (acetylserotonin O-methyltransferase)
- ATP13A2 (ATPase cation transporting 13A2)
- B9D2 (B9 domain containing 2)
- BIN1 (bridging integrator 1)
- BMP7 (bone morphogenetic protein 7)
- BTN3A1 (butyrophilin subfamily 3 member A1)
- C11orf16 (chromosome 11 open reading frame 16)
- CADM3 (cell adhesion molecule 3)
- CAMSAP2 (calmodulin regulated spectrin associated protein family member 2)
- CCN3 (cellular communication network factor 3)
- CDK19 (cyclin dependent kinase 19)
- CHRNG (cholinergic receptor nicotinic gamma subunit)
- CIAO3 (cytosolic iron-sulfur assembly component 3)
- CLMN (calmin)
- CNTNAP2 (contactin associated protein 2)
- COL4A3 (collagen type IV alpha 3 chain)
- COLQ (collagen like tail subunit of asymmetric acetylcholinesterase)
- COPE (coat protein complex I subunit epsilon)
- CPSF1 (cleavage and polyadenylation specific factor 1)
- CREM (cAMP responsive element modulator)
- CSF2RA (colony stimulating factor 2 receptor subunit alpha)
- CSNK1E (casein kinase 1 epsilon)
- CTNS (cystinosin, lysosomal cystine transporter)
- CYP4F12 (cytochrome P450 family 4 subfamily F member 12)
- DLG3 (discs large MAGUK scaffold protein 3)
- DNAAF11 (dynein axonemal assembly factor 11)
- DPEP2 (dipeptidase 2)
- DUS2 (dihydrouridine synthase 2)
- EGOT (eosinophil granule ontogeny transcript)
- EHMT1 (euchromatic histone lysine methyltransferase 1)
- ENTPD7 (ectonucleoside triphosphate diphosphohydrolase 7)
- EXTL3 (exostosin like glycosyltransferase 3)
- FBXW4P1 (F-box and WD repeat domain containing 4 pseudogene 1)
- FRMPD1 (FERM and PDZ domain containing 1)
- FYB1 (FYN binding protein 1)
- GALC (galactosylceramidase)
- GJA4 (gap junction protein alpha 4)
- GNRH1 (gonadotropin releasing hormone 1)
- GP6 (glycoprotein VI platelet)
- GPLD1 (glycosylphosphatidylinositol specific phospholipase D1)
- GPR137 (G protein-coupled receptor 137)
- HIF3A (hypoxia inducible factor 3 subunit alpha)
- HOXA3 (homeobox A3)
- HSPG2 (heparan sulfate proteoglycan 2)
- IFI6 (interferon alpha inducible protein 6)
- ITGA2B (integrin subunit alpha 2b)
- KCNJ15 (potassium inwardly rectifying channel subfamily J member 15)
- KLRG1 (killer cell lectin like receptor G1)
- LAMP1 (lysosome associated membrane protein 1)
- LILRA2 (leukocyte immunoglobulin like receptor A2)
- LMAN1 (lectin, mannose binding 1)
- MED25 (mediator complex subunit 25)
- MORN1 (MORN repeat containing 1)
- MRPS12 (mitochondrial ribosomal protein S12)
- MYL4 (myosin light chain 4)
- MYO1B (myosin IB)
- NPEPL1 (aminopeptidase like 1)
- ODAD2 (outer dynein arm docking complex subunit 2)
- ORAI2 (ORAI calcium release-activated calcium modulator 2)
- PADI4 (peptidyl arginine deiminase 4)
- PCDH9 (protocadherin 9)
- PDLIM5 (PDZ and LIM domain 5)
- PEX16 (peroxisomal biogenesis factor 16)
- PI4K2A (phosphatidylinositol 4-kinase type 2 alpha)
- PID1 (phosphotyrosine interaction domain containing 1)
- POLR2L (RNA polymerase II, I and III subunit L)
- PPARD (peroxisome proliferator activated receptor delta)
- PPIL2 (peptidylprolyl isomerase like 2)
- PRKAR2A (protein kinase cAMP-dependent type II regulatory subunit alpha)
- PTAFR (platelet activating factor receptor)
- PTPN13 (protein tyrosine phosphatase non-receptor type 13)
- RAB3A (RAB3A, member RAS oncogene family)
- RAB6A (RAB6A, member RAS oncogene family)
- RAMP1 (receptor activity modifying protein 1)
- RIPOR1 (RHO family interacting cell polarization regulator 1)
- RPH3AL (rabphilin 3A like (without C2 domains))
- RPL10 (ribosomal protein L10)
- RTEL1 (regulator of telomere elongation helicase 1)
- RUSC2 (RUN and SH3 domain containing 2)
- SEMA4F (ssemaphorin 4F)
- SKP2 (S-phase kinase associated protein 2)
- SLC35G2 (solute carrier family 35 member G2)
- SMURF1 (SMAD specific E3 ubiquitin protein ligase 1)
- SOX10 (SRY-box transcription factor 10)
- SRPK2 (SRSF protein kinase 2)
- STUM (stum, mechanosensory transduction mediator homolog)
- STX2 (syntaxin 2)
- TRDMT1 (tRNA aspartic acid methyltransferase 1)
- TRPC2 (transient receptor potential cation channel subfamily C member 2 (pseudogene))
- TUBA4B (tubulin alpha 4b)
- VCPKMT (valosin containing protein lysine methyltransferase)
- ZMAT5 (zinc finger matrin-type 5)
- ZMIZ2 (zinc finger MIZ-type containing 2)
- ZNF234 (zinc finger protein 234)
- ZNF76 (zinc finger protein 76)

Decreased expression (97):
A1CF, ABCC6, ACADS, ALPK1, ALS2CL, APBB1IP, ARID3B, ATAT1, BBC3, BNC2, BSCL2, C12orf43, C22orf46P, CHRNA9, CLN6, CNR2, CNTN1, CORT, CTSD, CYP17A1, DEPDC5, DHRS9, DOLK, DYNC2H1, ELP6,
ERCC4, FBRS, FMO4, FOXN2, GDPD3, GIPC1, GIT1, GNG4, GSTT1, GTF2A1, H2AC17, HIVEP3, IGLL3P, IL11RA, IMPDH1, INO80D, IPO8, ITGA2, KDM5C, KHDRBS3, KIAA0753, KLHL26, KRT8P12, LSM14B, LYPLA2P1,
LZTS3, MAGEH1, MAPKBP1, MBIP, MINDY1, MOCS3, NABP1, NFKBIL1, NLK, PARG, PEX26, PMFBP1, PRAF2, RAD54L2, RAP1GAP2, RGP1, RNF122, RNF19A, RNF2, RRAS, SCGB2A2, SEMA3G, SERGEF, SERTAD3, SLC29A3,
SLC9A1, SOX12, SP140L, SPAG4, SPR, STX1A, SV2A, SYCP2, TBC1D17, TCTN2, TICAM1, TLN1, TNFRSF14, TRAPPC14, TTC23, TUT1, UBE2NL, USB1, VEGFB, ZC3H12A, ZC3H3, ZNF34

Set: bicuculline-2139
